Organism: Homo sapiens
Source: Enrichr library LINCS L1000 Chem Pert
Set type: genes differentially expressed after treatment with a drug or compound
Resource: https://clue.io/

Up-regulated or higher (75):
- CLCN7 (Cl-/H+ antiporter 7)
- PPP1R14B (protein phosphatase 1 regulatory inhibitor subunit 14B)
- ATXN10 (ataxin 10)
- CRISP1 (cysteine rich secretory protein 1)
- SPPL2B (signal peptide peptidase like 2B)
- ALDOA (aldolase, fructose-bisphosphate A)
- RPA1 (replication protein A1)
- CACYBP (calcyclin binding protein)
- DKK3 (dickkopf Wnt signaling pathway inhibitor 3)
- POLR3F (RNA polymerase III subunit F)
- SLC38A6 (solute carrier family 38 member 6)
- RFX1 (regulatory factor X1)
- LDB3 (LIM domain binding 3)
- COPS7B (COP9 signalosome subunit 7B)
- LARP1 (La ribonucleoprotein 1, translational regulator)
- CR2 (complement C3d receptor 2)
- RGS5 (regulator of G protein signaling 5)
- XK (X-linked Kx blood group antigen, Kell and VPS13A binding protein)
- CA12 (carbonic anhydrase 12)
- NPEPL1 (aminopeptidase like 1)
- GPX1 (glutathione peroxidase 1)
- CLPX (caseinolytic mitochondrial matrix peptidase chaperone subunit X)
- PLXDC1 (plexin domain containing 1)
- SRPK3 (SRSF protein kinase 3)
- COPS8 (COP9 signalosome subunit 8)
- SLC22A1 (solute carrier family 22 member 1)
- PLXNA1 (plexin A1)
- DLGAP4 (DLG associated protein 4)
- PKLR (pyruvate kinase L/R)
- BATF (basic leucine zipper ATF-like transcription factor)
- ALOX5AP (arachidonate 5-lipoxygenase activating protein)
- ALDH9A1 (aldehyde dehydrogenase 9 family member A1)
- RIMS2 (regulating synaptic membrane exocytosis 2)
- CBFA2T2 (CBFA2/RUNX1 partner transcriptional co-repressor 2)
- SPINK2 (serine peptidase inhibitor Kazal type 2)
- SLC3A2 (solute carrier family 3 member 2)
- SERPINB3 (serpin family B member 3)
- EDA2R (ectodysplasin A2 receptor)
- ARHGAP28 (Rho GTPase activating protein 28)
- RPL18 (ribosomal protein L18)
- RREB1 (ras responsive element binding protein 1)
- IL17RC (interleukin 17 receptor C)
- ERC2 (ELKS/RAB6-interacting/CAST family member 2)
- KAZALD1 (Kazal type serine peptidase inhibitor domain 1)
- DSG2 (desmoglein 2)
- GJD2 (gap junction protein delta 2)
- RFPL2 (ret finger protein like 2)
- NRSN2 (neurensin 2)
- NOLC1 (nucleolar and coiled-body phosphoprotein 1)
- GNB5 (G protein subunit beta 5)
- AP1M2 (adaptor related protein complex 1 subunit mu 2)
- NOTCH1 (notch receptor 1)
- DNAH9 (dynein axonemal heavy chain 9)
- PODXL (podocalyxin like)
- RAD50 (RAD50 double strand break repair protein)
- CLEC1B (C-type lectin domain family 1 member B)
- GMNN (geminin DNA replication inhibitor)
- NAXD (NAD(P)HX dehydratase)
- AMZ2 (archaelysin family metallopeptidase 2)
- EP400 (E1A binding protein p400)
- PTPRO (protein tyrosine phosphatase receptor type O)
- SRC (SRC proto-oncogene, non-receptor tyrosine kinase)
- ADH5 (alcohol dehydrogenase 5 (class III), chi polypeptide)
- EYA2 (EYA transcriptional coactivator and phosphatase 2)
- BMP2K (BMP2 inducible kinase)
- NQO2 (N-ribosyldihydronicotinamide:quinone dehydrogenase 2)
- NRTN (neurturin)
- SSTR3 (somatostatin receptor 3)
- PLSCR2 (phospholipid scramblase 2)
- LIN7A (lin-7 cell polarity scaffold A)
- SIKE1 (suppressor of IKBKE 1)
- SLC29A1 (solute carrier family 29 member 1 (Augustine blood group))
- REEP4 (receptor accessory protein 4)
- RNASEH2A (ribonuclease H2 subunit A)
- PLXNB1 (plexin B1)

Down-regulated or lower (7):
FAM234B, FYN, ATXN7L1, CYP1A1, GABRA4, BPESC1, ATP2A3

Set: CPC011 PC3 24H-sertraline hydrochloride-10.0
